Gene set: PGR
Species: Homo sapiens
Database: Harmonizome dataset LINCS L1000 CMAP CRISPR Knockout Consensus Signatures
Description: progesterone receptor. This gene encodes a member of the steroid receptor superfamily. The encoded protein mediates the physiological effects of progesterone, which plays a central role in reproductive events associated with the establishment and maintenance of pregnancy. This gene uses two distinct promotors and translation start sites in the first exon to produce two isoforms, A and B. The two isoforms are identical except for the additional 165 amino acids found in the N-terminus of isoform B and mediate their own response genes and physiologic effects with little overlap. [provided by RefSeq, Jan 2011] (NCBI Entrez Gene Database, 5241)
Link: https://ncbi.nlm.nih.gov/gene/5241
Set type: gene perturbation
Association: gene-gene associations by differential expression of gene A following perturbation of gene B
Measurement: gene expression by L1000 assay

Increased expression (249):
GNA11, JCHAIN, RNASE1, SRC, SELENOP, HERPUD1, IDO1, OLFM4, TGM2, AKR7A2, A2M, SELENBP1, SLC6A8, ENPP2, ADAMDEC1, SFN, CHKB, EIF1AY, SLC26A2, CCL19, IRF8, CD209, COQ8A, TFF3, TPSAB1,
DAAM2, RPS4Y1, PIP5K1B, GZMB, CXCL13, AQP1, CTSZ, PMP22, GZMA, KRT20, FASN, FZD5, FABP1, FBLN1, PRDX2, SORBS1, FOXF1, PLVAP, REG3A, SNCA, SMTN, C1QB, PCK1, DHRS11, CD69,
MDFIC, MAOA, NHS, CCL13, CD48, SLAMF7, DCXR, GPR171, SPARCL1, SERPINF1, SLC26A3, DCK, C1QA, CDH1, HMGB3, MMP12, TMPRSS2, ALDH1A1, CADM1, DNASE1L3, SUB1, CHN2, FAM30A, REG1A, NPY,
LACTB2, SUV39H1, TNC, SI, AGR2, PDHX, FAM13A, SFRP1, ZG16, CD8A, CD320, NCAPD3, GCLC, TMEM158, KLRB1, PLTP, ST18, BMP4, CLCA1, MAP7, MS4A6A, GUCA2A, BANK1, CXCL9, CENPX,
CCL21, MYH11, AKAP7, FRZB, SERPINI1, GPNMB, PLA2G2A, P2RY14, CYTIP, TST, SVIL, RPA3, WFDC1, COCH, SNX10, MEP1A, TSPAN7, CHN1, RGS5, DEFA5, HNMT, COLEC12, EAF2, PRF1, ADIRF,
ACAT1, CXCL14, MS4A4A, TFAP2A, ITGA8, BPGM, CCL8, PLAU, KANK2, FGFR2, GUCY1A1, ALDH1A2, KDM5D, TXNDC9, TSC22D1, BNIP3, ACOT7, PRDX4, IL2RB, SKP2, RTN1, IL7R, SLC46A3, MYBL1, SLC7A8,
SPINT2, MCOLN1, VCAM1, COL4A5, ATP8A1, LEF1, PSMD10, RNASE6, SLC22A4, FXYD3, MCM6, ZNF318, MYO1D, HLA-DPA1, RAB38, DMBT1, CXCL11, PHGDH, KRT18, EIF4G1, CDH17, MAF, REG1B, H1-2, RANBP1,
MARCHF8, RUNX3, TGFBR3, HEPH, SPAG6, APOBEC3G, SAP30, DOCK4, DNAAF5, HCRT, COL15A1, DEFA6, DPM3, TBC1D16, PDLIM1, RTL8C, AZF1, MFHAS1, GYG2, TMEM106B, AKR1C3, ST6GAL1, CD46, AKR7A3, KAT2B,
NEK2, SLC47A1, CR2, FCGR2B, SAMSN1, RASL12, RFC3, PLPP3, ELOVL5, CCNB1, TMX1, UAP1, CPA3, PDE3B, IL13RA2, HILPDA, CCL18, PTGDS, IL18RAP, CD2AP, SNX13, MICU2, PPP3CA, ESD, PDCD10,
PRR15L, ACE2, NETO2, PIGR, LRIG1, SLC3A1, SAR1B, SEMA4C, SLCO2B1, VIL1, ANPEP, PRKCZ, MPP1, PIR, CKS1B, ZNF395, CLIC2, MFAP4, SLC16A1, COL4A2, STAT4, TAC3, CRKL, PHACTR2

Decreased expression (250):
HSPA1A, DHRS2, SCGB2A2, AKAP12, CRABP2, IFI6, THBS2, CDKN1A, ARID4A, OXTR, PEG3, SCG5, MBOAT7, STK10, RGS4, SLC1A1, KRT7, FABP7, SCGB2A1, CX3CR1, CEMIP, EIF5A, XIC, SCGB1D2, TCN1,
CRYAB, ZMAT3, IER5, TMEM45A, TFPI2, SGK1, TNNT1, HAL, THBS4, ALDH3B2, S100P, MFAP3L, LCN2, CRK, DOK5, PITX3, ISG15, IFIT1, PAPSS2, CXCL8, VNN1, PNMA2, CA12, ABLIM1, KLK5,
SERPINA5, IFI44, PTGES, MX1, RTN2, ANXA9, SSBP2, CASP2, PEG10, MAB21L1, TESC, FOLR1, ADD3, DEFB1, E2F2, CFI, KRT23, IGF2BP3, CEL, EHD3, DUSP1, CDV3, IFI44L, CALML5, NPIPB3,
MMP1, GALNT6, HTRA1, PLK2, AHNAK, SLC6A14, RAG1, KLK6, TNNC1, PPBP, DNAJC12, RPS27L, IFI27, THBS1, SCN3A, KLK7, ANO1, PELI1, IGFBP6, ALB, FGFR1, FCN1, VCAN, NRN1, METRN,
F3, ZYX, MSLN, BAX, ANXA6, MYBPC1, TXLNA, COL10A1, PCSK1N, TIMP1, ANXA3, SERPINA3, DCLK1, DDX11, BTG2, SOX11, CMTM6, BHLHE41, RUNX1, ID4, GAS1, DNAJB1, KLK11, PAN2, TREM1,
ALDH3B1, KLF6, TIMM17B, TARBP1, NUAK1, NQO1, CST6, HMGN1, ARG1, PPFIBP1, STAT1, PLBD1, MUC16, SOBP, HMOX1, KLK10, IRX5, SH3BGRL3, ARPC1B, CHMP2A, PLIN2, MYRF, SLPI, PODXL, SCEL,
MEG3, KLF2, SLC2A10, MEOX2, FAIM, ZNF185, MVP, UGDH, CYP2E1, KCTD12, ANXA10, GPRC5A, BCAS1, NOX4, TM7SF3, LYN, KLK8, SERPINB2, KIF1A, HPD, SRPX2, GADD45A, ZIC1, HSPA6, MAOB,
MATN2, ATP6V0E1, CITED1, SYT17, OSBPL9, ZNF91, CYBA, KLF4, NBEAL2, MMP7, CYB5R2, NOL3, RASSF2, MXRA5, KRT15, SWAP70, COPS7A, RAB5IF, C5AR1, GAP43, MX2, GOLGA8A, RET, TNFSF4, UBE2G2,
RANBP6, TPM4, TGFA, CLEC11A, TSPYL5, CRP, NT5E, TNFAIP3, KCNJ16, F5, STS, IL1RN, ZNF160, FMO1, COL3A1, TMPRSS4, ARHGEF3, AKIRIN1, SLC12A8, NOD2, TNIK, GNAI1, TAGLN, PIK3C3, DDB2,
BSPRY, HOMER1, S100A12, SIX1, MYL6B, RECK, BCAT1, CIAO3, DCN, KLHDC8A, SLC35A2, MB, GRAMD1C, IFI16, AZGP1, HERC6, SLC18A1, SRD5A1, DLK1, GSTP1, MBOAT2, ALDH8A1, POLDIP2, LY6D, CDH2
